Gene set: Bms
Species: Homo sapiens
Database: Enrichr library LINCS L1000 Chem Pert Consensus Sigs
Set type: genes differentially expressed after treatment with a drug or compound
Resource: https://maayanlab.cloud/sigcom-lincs/#/Download

Up-regulated or higher (246):
GPD1L, CDS1, NKX3-1, RFC2, ACTG2, CFD, LTF, USP13, ELANE, KCNMB1, IL1RN, GPX3, POLR2I, SRC, PRMT1, IQGAP2, GMDS, BUD23, KRT15, APOA1, AHSG, OGN, ALDH1A2, SFRP1, LRIF1,
PBX1, DIXDC1, CAPZB, PEBP1, HYAL1, CDC42, TBC1D1, SDF2L1, CST3, ITIH2, KANK1, HLF, MNDA, SERPINB3, CHI3L2, SCGB1A1, U2AF1, RBP4, PLBD1, LMO4, ZNF91, NHERF1, USP14, AKIRIN1, SLC5A6,
MYBPC1, CYP1B1, OGFOD1, SLC6A14, PLEKHJ1, AGT, AOC3, DES, PLAC8, SPA17, DEFB1, FCN1, SERPINB5, SVIL, S100P, ACTA1, FABP7, CD36, NFATC3, DLAT, TIMP4, PLIN3, MS4A3, SORBS2, MSX1,
AOX1, DKK1, AZGP1, APOB, ESD, SMARCD2, RPS4Y1, CYBA, TSEN2, RNH1, NME4, IDH2, NOP16, PROM1, PACSIN3, MCM10, ODAM, HACD1, NDRG2, EXOSC4, RAD23B, TACSTD2, GLUL, RNASE2, YME1L1,
PPP2R5E, TESC, LMOD1, ACTC1, RARRES1, EMC8, SYNM, TSPYL5, GRB14, SORBS1, LYZ, AKR1C2, MPO, LGMN, PTPN6, SERPINA3, CHRDL1, MYO5C, SELL, TPD52L1, TF, DCPS, SMPX, ORM1, G0S2,
NEBL, NCAM1, P4HB, PDIA3, MGP, PRR7, TNFAIP8, SELENOP, CRYAB, TLR4, EEF1D, SERPINF1, SOX9, DCXR, LMNB1, CNN1, RBP1, MSMB, PDLIM3, SERPINA5, DIO2, ARL5A, IGFBP1, S100A8, PDE8B,
CTSG, CAPN6, AFP, KDM5D, METRN, PSCA, SERPINA1, PFN2, KRT13, TCN1, FHL1, IL33, KYNU, CXCL5, EMP3, DPT, SRPRB, RNASET2, PRPF19, TGFBR3, HIRA, GPM6B, SOBP, PEG3, DNAJC7,
AKAP1, GYG1, MMP7, TGFBI, SAA4, CDC123, ANXA6, FMO2, CYP4B1, PLN, PLAAT1, PCP4, CAPNS1, S100A7, PGC, DHRS3, BCHE, CCR2, CTSH, MRPL12, VDAC1, CSTA, AK4, APOA2, ACAA1,
TFF1, APOH, ATP6V0E2, ALDH3A1, CCL20, CSGALNACT1, PCOLCE2, SORD, AKAP12, ALB, TMED9, NR2F2, ALDH1A1, CCNB1IP1, UBE2S, S100A9, SAMHD1, MAPKAPK3, ALDH2, PLCB1, ADAMTSL3, RXYLT1, WWTR1, GSTT1, NFIB,
HHEX, YBX3, F5, GABRP, RELN, AKR1B10, GNAS, MYD88, PGD, ADH1B, CES1, BLNK, ALDH1A3, OLFM4, FLNA, GPC3, PITX1, FERMT2, CRNN, DIO1, CHPT1

Down-regulated or lower (241):
JOSD1, MAFF, TMEM140, GNG11, TNFSF4, RNF19B, BGN, NOTCH1, VAMP1, CREBL2, CD9, SLC26A3, OSBPL3, LRRN3, IRS2, PPP1R16B, ARNT2, RAP1GAP2, PPFIA1, IFIT3, EGR1, CHGB, FKBP9, MBNL2, GABARAPL2,
ZNF395, MAP7, SH3BP5, CD55, CXCL10, PIK3CA, ATP7A, MEIS1, BEX4, LMO3, NUSAP1, TEX30, IER5, HBP1, EXT1, LGALS4, HOXB7, SST, AGRN, BASP1, ABHD4, ATF3, FBN2, EZH1, ZG16,
GADD45A, INHBB, ERG, PTGS2, WDTC1, RGS1, PLS3, TCTA, RGCC, LYPD1, RASA1, MOAP1, C1QA, HECA, INHBA, HOXD1, MDK, APOLD1, COMP, MXI1, ASAH1, FCGBP, NBR1, FOXO4, CDC42BPB,
PAEP, ADIRF, SQSTM1, PRUNE2, GSDMB, NNMT, DOCK9, GBP2, SIK1, CTSD, RAPGEF5, VAMP2, COL11A1, CD40, PLEKHM1, ANKRD10, STX3, CDK5RAP3, KDM6A, AHR, BEX3, DNAJB2, CBS, MMP19, ALOX15B,
GCC2, DAB2, MAGED2, EHD2, DOCK4, ATP8B1, TXNIP, GAS6, CASP1, OGT, COX7A2, SWAP70, PARP12, ABCC4, SPINT1, SLC7A8, CAPRIN2, IL10RA, CDH11, IFI27, MSLN, COL5A2, FEZ1, GJA1, MCTP2,
RPS27L, TMEM176B, PEG10, AOC1, TES, GAB2, HTATIP2, MAST4, KLHDC2, NR4A2, C2CD5, TFAP2A, WIPI1, CLEC2B, C1QB, GBP1, MINK1, CA2, BTG3, RAB9A, SPAG9, ATP6V1C1, MFAP5, LY96, YPEL5,
CALCOCO1, FST, SNAI2, KRT20, CTSA, GOLIM4, EPHA4, CDH17, PLXNA1, PAPSS2, TNNT1, TPP1, PELI1, SDC4, PLAU, SPOCK2, THBS1, GREM1, EVI2A, LPAR1, AMIGO2, SERPINI1, THY1, SMC1A, MYO1D,
UPP1, WDR45, PLAT, TENT4A, BHLHE41, TMEM176A, PNMA2, SAMSN1, RNASE1, CXCL14, CYBRD1, CCNG2, CDKN1B, CTNND1, COL17A1, SCG5, GPR137B, ITGAV, SNAP25, BRD8, MS4A12, SARAF, MMD, BAMBI, GPNMB,
SLC20A1, CDH6, ENPP1, TWIST1, ASS1, PDGFA, CSNK1A1, DOCK1, SEMA6A, NVL, GOLT1B, NDRG1, S100A6, ITGA3, HSD17B11, HTRA1, DNAJC6, RSAD2, PPP3CA, HSPA2, EPYC, CLIC5, NOTCH3, CDC42EP3, BCAM,
PLXNC1, DAPK1, LXN, ELF4, RUNX3, GUCA2A, PIEZO2, MICAL2, RETREG2, L1CAM, DUSP11, EFNB2, CLDND1, AHNAK2, TRAF5, SYNPO
